Organism: Homo sapiens
Source: Enrichr library LINCS L1000 Chem Pert Consensus Sigs
Set type: genes differentially expressed after treatment with a drug or compound
Resource: https://maayanlab.cloud/sigcom-lincs/#/Download

Up-regulated or higher (247):
ARNT2, MAGEB2, KRT17, EFNB3, HMG20B, IARS2, AGT, IRF2, CTSH, CPOX, LGALS2, DHTKD1, CADM1, NQO1, AHR, YTHDF1, SALL1, DNAJA3, MATN2, PCNA, MLF1, DENND5A, RNF128, CHI3L1, TMEM164,
NUCB1, GSTO1, NME4, SORBS1, ANOS1, CPS1, PHC1, PHLDA2, TPD52L1, APOM, RAMP3, ITGB1BP1, PLP1, HSPA8, TIMP4, ENPP2, PTGS2, LYZ, RPS4Y1, PMP2, RETREG1, LMNB2, NINJ1, CACNA1A, MYBPC1,
RAD51AP1, TYMS, SELENOW, MARCKSL1, CHST2, MCUR1, APOC1, CDC25A, PRAME, BRD4, CCDC86, ASF1B, CSE1L, HNRNPL, IL6R, TPM4, PIP, GRWD1, TOR3A, FOXM1, GNG10, PPP1R1A, SULT1A1, MELK, DHFR,
SLC6A8, CCR9, SDF4, SAR1B, GMPR, MAGT1, ADCY1, LY6E, OLFM1, CDC42BPB, C1QBP, DST, NRCAM, MCM5, CNPY3, SERPINA1, FBXO11, PON3, HPCAL1, FOXD1, ACOT7, MRPL34, RGS1, RTN1, LTF,
AK4, FTH1, SOX9, POLR2E, ATP6V0E2, TNFSF10, TMEM243, EPS8, ANAPC15, SLC25A6, TNC, CSTA, NDRG1, CITED1, TFF1, PLPP1, TMEM123, ITPRID2, DTL, RNASET2, SLC39A6, LGALS3, FABP7, MMP9, PTGDS,
TMX1, HEY1, CRYM, MAGEA12, APEX2, DAPK1, NCDN, DHRS2, PTHLH, CD86, MFSD12, MYRF, BAD, TP63, PMP22, CDC45, SHCBP1, TGFBI, PDZK1, ITM2A, FBXL12, CLIP3, GNPTAB, PLD3, NTRK2,
LSM5, ALCAM, CST3, LGR5, KYNU, NXT2, MTFR1, SGK1, GAD1, KIF3B, FHIT, ZBTB18, RELN, IPO13, SCD5, ASPH, SCG5, TCN1, CHMP4A, BIRC2, ZNF512B, ERBB4, STEAP3, LPAR1, LITAF,
TNFAIP8, PTPRK, WNT5A, NEO1, ABCC4, RRM1, RRM2, LGALS3BP, COL4A2, RELB, NTS, E2F2, APOB, CLCN3, CTNNB1, POGLUT1, MAGEA3, MAGEA6, COL9A2, FEN1, MYOF, FN1, L1CAM, ARPP19, SLC1A4,
SACS, TCTA, DBI, UCP2, LTBP3, COG7, COL4A6, EPPK1, TIAM1, RAB40B, FDX1, S100B, MCAM, GLB1L2, MINK1, POLE2, SLN, DMD, YAP1, ATP1A2, NKX3-1, CBR3, SULT1C2, BEX3, NEFH,
PLCB1, EIF5A, RRP8, AIM2, EPHX1, ZWINT, GRIA2, IL13RA2, NRN1, RBM34, DIXDC1, IFI6, CA2, NT5DC2, AQP1, ENO2, BCL3, TEX10, CDKN2A, ARMCX6, PCLAF, CYP4B1

Down-regulated or lower (246):
ASPN, PAPSS2, PLAU, AMIGO2, EFHD1, ST6GALNAC5, PGBD5, CRCT1, MAP1LC3B, SNCAIP, SMAD3, RCAN2, PCOLCE2, CCL5, F3, FAP, RUNX1, HLA-DQA1, TSPAN5, ZNF586, LCN2, SPINT1, CCN1, PHACTR2, PI3,
OLFML3, RIMBP2, PER1, RUNX1T1, OAS1, ATP6V1D, AREG, AEBP1, DDIT3, NID2, PLS3, MCOLN1, TM4SF1, MXRA7, JMJD6, DUSP1, EPS8L2, ZBED2, CLIC5, TSPAN12, GATM, NFATC3, KRT16, RARRES2, VAT1,
GZMH, THBS1, IFI27, VPREB3, COMP, PBX1, GPATCH8, S100A7, GALNT3, HMOX1, CRISP3, MACF1, KRT1, FKBP11, SNX7, LMAN1, FBN1, TMPRSS11E, ISLR, ANXA6, C7, CYCS, KLK10, SPRR2B, BLNK,
DCN, CRABP2, RCN3, SPINK1, SPIN1, CD70, GULP1, FAM3C, PDIA6, S100A8, RGCC, CD52, ABCA8, PTX3, GFOD1, MRPS16, HOPX, IRAK3, ACYP1, KLK12, COX7A1, ANKS1A, TFAP2A, PRSS3, CLDN4,
DACH1, GOT1, NPR3, TXNDC9, WDR19, TPD52, COL5A2, PDZK1IP1, HMGCS1, INHBA, PEG10, NR1D2, SERPINB9, NMRK1, FABP4, CD8A, SPRR1B, AZU1, S100A9, CXCL6, GPRC5A, ZFPM2, TACSTD2, GDPD3, RRAGD,
SFRP4, ADGRL2, SERPINB2, CCNL1, MMP11, GZMB, ACTA2, HNRNPA0, MUC4, DEPTOR, ACAA2, SMARCA1, PCGF3, KRT23, KHDRBS3, SLURP1, MYB, LRRC15, CXCL1, SMAP1, GSE1, TCF21, CEACAM1, PRKCH, PROM1,
CAPN2, JCHAIN, CFB, CEACAM7, SLC38A1, KRT19, SPRR1A, CTSZ, POU2AF1, SDC1, GTF2F2, MERTK, ASXL2, GSTA4, CXCL2, FKBP5, CXCL8, CDC20, PDGFRA, LRRC32, TIMM17B, CRNN, KLF10, FXYD6, AOX1,
EPYC, CLEC11A, GZMA, KLF6, ELMO1, SYT17, DUSP22, CLIC3, NCK1, ZNF185, VLDLR, RGS4, FGF9, DEFB1, DDIT4, ALDH1A1, FGFBP1, STAR, PEG3, SCEL, VPS28, S100A10, ARHGDIB, PSMD2, SLPI,
LAMA2, RASGRP1, EMP1, COL10A1, PPP2R5E, CDA, TLR4, GNAS, SERPINB1, IL32, PTGIS, CCN2, GATA6, CLDN3, CLDN10, RHOB, GAS1, SULF1, LXN, ID3, FLI1, CORO1A, FILIP1L, ABLIM1, KLK8,
SPRR3, DLST, MFAP4, ERG, BCAT1, PCSK6, GASK1B, RHCG, UGP2, WASHC4, ADA2, PAWR, SGCE, SERPINA5, FHOD3, CEACAM6, SERTAD2, RBP1, UPP1, PRF1, LCK

Gene set: QX-222
